CPC015 SKB 24H-bithionate sodium-10.0
Homo sapiens, Enrichr library LINCS L1000 Chem Pert

Set type: genes differentially expressed after treatment with a drug or compound
Resource: https://clue.io/

Up-regulated or higher (61):
ABCA5, ADAMTS8, ADD3, ADGRB2, AFG3L2, ALPK1, ASGR1, ASMTL-AS1, ASPN, BEX4, C5, C6orf62, CCL25, CCND1, CD74, CDHR1, CEND1, CHAT, CLCNKB, CSN1S1, CSN2, DCAF17, DCTN5, DDX18, DPYSL4,
DTX3, EIF4EBP1, EPN2, EPS8L2, ERLIN1, FCAR, FLAD1, FOXRED2, GADD45A, GOLPH3, GUF1, ICAM1, ICAM3, IGF1R, IPPK, KAZN, KCNF1, KCNJ12, KCNQ4, KDM4A, KLHL27, MNAT1, MVB12B, PLA2G2E, PPP2R3C,
RETSAT, RPA2, SLC27A3, SYK, SYNGR3, TERF2IP, TNFRSF25, VAMP3, XPNPEP2, ZSCAN18, ZSCAN2

Down-regulated or lower (70):
IFT122 APLNR MAP1LC3C DRD1 CYBB APOE FRMPD4 ATP8B2 CTNNA1 SOX11 NALF2 EDRF1 ACSF2 HLA-DMA BLCAP GABRR2 COPE DPT CGA IGFBP1 EPS8 CCR9 GLI2 SRC GALNT10
LINC03124 CDK16 CCDC25 CACNB1 GAPDH DBP FAM120A NPRL3 KIAA0319L LILRB2 CLN3 CMA1 NUP133 BAIAP3 CHIC2 PIGB ATG13 TJP1 HGD ATP9A GTF3C2 BCLAF1 ASAP3 SHC1 AURKA
OGFOD2 LINC01565 HDGFL3 PTPRO ADO HSF4 STX1A ARL6IP1 VPS26C ATP6V0A1 CHRNA4 NPBWR2 TAF6 CCNO SOS2 CDKN2D PMP22 PRKAR1A POP4 PKLR
